# CPC006 LOVO 6H-l-sulforophane-10.0

Organism: Homo sapiens
Source: Enrichr library LINCS L1000 Chem Pert
Set type: genes differentially expressed after treatment with a drug or compound
Resource: https://clue.io/

Up-regulated or higher (81):
- AAGAB (alpha and gamma adaptin binding protein)
- ACVR1 (activin A receptor type 1)
- ADH5 (alcohol dehydrogenase 5 (class III), chi polypeptide)
- AKAP13 (A-kinase anchoring protein 13)
- ALDOB (aldolase, fructose-bisphosphate B)
- AMPD1 (adenosine monophosphate deaminase 1)
- AMPD2 (adenosine monophosphate deaminase 2)
- AMZ2 (archaelysin family metallopeptidase 2)
- ANK1 (ankyrin 1)
- ANKRD12 (ankyrin repeat domain 12)
- ANP32A (acidic nuclear phosphoprotein 32 family member A)
- APAF1 (apoptotic peptidase activating factor 1)
- ASB4 (ankyrin repeat and SOCS box containing 4)
- ASF1A (anti-silencing function 1A histone chaperone)
- ASRGL1 (asparaginase and isoaspartyl peptidase 1)
- ATAD2 (ATPase family AAA domain containing 2)
- ATP2B2 (ATPase plasma membrane Ca2+ transporting 2)
- B3GALT1 (beta-1,3-galactosyltransferase 1)
- BAX (BCL2 associated X, apoptosis regulator)
- BCR (BCR activator of RhoGEF and GTPase)
- BNC2 (basonuclin zinc finger protein 2)
- CANT1 (calcium activated nucleotidase 1)
- CAPZA2 (capping actin protein of muscle Z-line subunit alpha 2)
- CASKIN2 (CASK interacting protein 2)
- CCDC22 (CCC complex scaffolding subunit CCDC22)
- CCHCR1 (coiled-coil alpha-helical rod protein 1)
- CCR3 (C-C motif chemokine receptor 3)
- CD81 (CD81 molecule)
- CDHR1 (cadherin related family member 1)
- CEP97 (centrosomal protein 97)
- CHRNA9 (cholinergic receptor nicotinic alpha 9 subunit)
- CIB2 (calcium and integrin binding family member 2)
- CLDN7 (claudin 7)
- CLN3 (CLN3 lysosomal/endosomal transmembrane protein, battenin)
- CTBP2 (C-terminal binding protein 2)
- DECR1 (2,4-dienoyl-CoA reductase 1)
- DICER1 (dicer 1, ribonuclease III)
- DNAI2 (dynein axonemal intermediate chain 2)
- DNASE1L1 (deoxyribonuclease 1 like 1)
- DST (dystonin)
- DUSP6 (dual specificity phosphatase 6)
- EDA (ectodysplasin A)
- EDEM3 (ER degradation enhancing alpha-mannosidase like protein 3)
- ELAVL1 (ELAV like RNA binding protein 1)
- EP300 (EP300 lysine acetyltransferase)
- ERGIC3 (ERGIC and golgi 3)
- ERLIN1 (ER lipid raft associated 1)
- ETHE1 (ETHE1 persulfide dioxygenase)
- FANCC (FA complementation group C)
- FBXO9 (F-box protein 9)
- FMO2 (flavin containing dimethylaniline monoxygenase 2)
- GAS2 (growth arrest specific 2)
- HCG4B (HLA complex group 4B)
- HEBP1 (heme binding protein 1)
- HES1 (hes family bHLH transcription factor 1)
- HEY1 (hes related family bHLH transcription factor with YRPW motif 1)
- HLF (HLF transcription factor, PAR bZIP family member)
- HLTF (helicase like transcription factor)
- HSP90B1 (heat shock protein 90 beta family member 1)
- HSPH1 (heat shock protein family H (Hsp110) member 1)
- HTR5A (5-hydroxytryptamine receptor 5A)
- KCNMA1 (potassium calcium-activated channel subfamily M alpha 1)
- KRT5 (keratin 5)
- LPGAT1 (lysophosphatidylglycerol acyltransferase 1)
- LYRM1 (LYR motif containing 1)
- MVB12B (multivesicular body subunit 12B)
- NNT (nicotinamide nucleotide transhydrogenase)
- NUMA1 (nuclear mitotic apparatus protein 1)
- PAX8 (paired box 8)
- PHGDH (phosphoglycerate dehydrogenase)
- PLAAT1 (phospholipase A and acyltransferase 1)
- POLD4 (DNA polymerase delta 4, accessory subunit)
- PPARG (peroxisome proliferator activated receptor gamma)
- PTK2B (protein tyrosine kinase 2 beta)
- RBM15B (RNA binding motif protein 15B)
- SH3BP5 (SH3 domain binding protein 5)
- SQOR (sulfide quinone oxidoreductase)
- SYNGR3 (synaptogyrin 3)
- TMEM258 (transmembrane protein 258)
- ZNF329 (zinc finger protein 329)
- ZW10 (zw10 kinetochore protein)

Down-regulated or lower (52):
- TANC2 (tetratricopeptide repeat, ankyrin repeat and coiled-coil containing 2)
- CPOX (coproporphyrinogen oxidase)
- DDX3X (DEAD-box helicase 3 X-linked)
- CPNE3 (copine 3)
- FOXM1 (forkhead box M1)
- BBIP1 (BBSome interacting protein 1)
- PTPRA (protein tyrosine phosphatase receptor type A)
- GTF2E2 (general transcription factor IIE subunit 2)
- GFRA3 (GDNF family receptor alpha 3)
- GNB1L (G protein subunit beta 1 like)
- RECK (reversion inducing cysteine rich protein with kazal motifs)
- CD3E (CD3 epsilon subunit of T-cell receptor complex)
- TCF7 (transcription factor 7)
- LPAL2 (lipoprotein(a) like 2 (pseudogene))
- RAB3GAP2 (RAB3 GTPase activating non-catalytic protein subunit 2)
- NABP2 (nucleic acid binding protein 2)
- BZW1 (basic leucine zipper and W2 domains 1)
- JAG1 (jagged canonical Notch ligand 1)
- RASA1 (RAS p21 protein activator 1)
- MRPS2 (mitochondrial ribosomal protein S2)
- ART3 (ADP-ribosyltransferase 3 (inactive))
- CMPK1 (cytidine/uridine monophosphate kinase 1)
- IGFBP1 (insulin like growth factor binding protein 1)
- ATXN10 (ataxin 10)
- EPB41L3 (erythrocyte membrane protein band 4.1 like 3)
- LPCAT4 (lysophosphatidylcholine acyltransferase 4)
- RABEPK (Rab9 effector protein with kelch motifs)
- AHR (aryl hydrocarbon receptor)
- DUSP26 (dual specificity phosphatase 26)
- PLXND1 (plexin D1)
- EYA2 (EYA transcriptional coactivator and phosphatase 2)
- CD8B (CD8 subunit beta)
- LDAH (lipid droplet associated hydrolase)
- MAPKAPK2 (MAPK activated protein kinase 2)
- ANAPC5 (anaphase promoting complex subunit 5)
- NR3C1 (nuclear receptor subfamily 3 group C member 1)
- BRAP (BRCA1 associated protein)
- HTR2C (5-hydroxytryptamine receptor 2C)
- NFIB (nuclear factor I B)
- NUS1P3 (NUS1 pseudogene 3)
- OR7C1 (olfactory receptor family 7 subfamily C member 1)
- PTPRF (protein tyrosine phosphatase receptor type F)
- GPAA1 (glycosylphosphatidylinositol anchor attachment 1)
- KCTD5 (potassium channel tetramerization domain containing 5)
- FPGS (folylpolyglutamate synthase)
- HTR3A (5-hydroxytryptamine receptor 3A)
- NR3C2 (nuclear receptor subfamily 3 group C member 2)
- LINC01565 (long independently transcribed non-coding RNA 1565)
- SGF29 (SAGA complex associated factor 29)
- AKR1C1 (aldo-keto reductase family 1 member C1)
- H2BC8 (H2B clustered histone 8)
- NR4A3 (nuclear receptor subfamily 4 group A member 3)
